GPR146 knockdown 96h HEPG2
Homo sapiens, Enrichr library L1000 Kinase and GPCR Perturbations

Set type: genes differentially expressed after knockdown, knockout, mutation or overexpression of the named gene
Resource: https://clue.io/

Up-regulated or higher (300):
ABCC6, ABHD14A, ABHD6, ACP1, ACSM5, ACTB, ACTR8, ACVR1B, ADCY2, ADRB1, AGBL2, AGPAT3, AGRP, ALDH3B1, ALPL, ALX4, ANGEL1, AP3B1, APOE, ARL2BP, ASIC1, ATF7IP2, ATG7, ATP5F1A, ATP6V0A2,
B9D1, BACE2, BEX1, BFAR, BRD1, BRD7, BTK, BTNL3, C1orf105, C1orf174, C4BPB, CACNA1H, CACNA1S, CAPN10, CAPZB, CASKIN2, CASP2, CBLB, CBX4, CBX8, CCDC7, CCDC85B, CCHCR1, CCT8, CCT8L2,
CCZ1, CD1D, CD226, CEBPZ, CELF1, CENPI, CEP43, CFAP45, CFAP46, CFI, CFP, CFTR, CHMP7, CIITA, CILK1, CLPX, CMKLR2, CNGA1, CNGB1, CNOT8, CNOT9, CNTNAP3B, COIL, COL4A4, COQ7,
CPA2, CPN2, CPNE1, CR1, CREG1, CRYAA, CST1, CYP19A1, DBH, DCHS2, DDX28, DLGAP2, DLST, DNAI4, DNAJC7, DOC2B, DOCK5, DRC8, DVL2, DYNLT1, EDEM2, EML4, ENPP1, ENTR1, EPPIN,
FAM224A, FAM76A, FARP2, FBXO38, FBXW11, FGF8, FLOT2, FSTL4, FYN, G3BP1, G6PC1, GARRE1, GFRA3, GNG13, GPX3, GRK2, GRM2, GSTA3, GSTT4, GVINP1, H3-4, H4C7, HCK, HELZ, HES1,
HIRA, HLA-DOA, HNRNPF, HS6ST1, HSF2, HYMAI, ICE2, ICOSLG, IGLV6-57, IL12RB1, IMPDH2, ISOC2, ITGA9, ITSN1, KANSL2, KATNA1, KCNE2, KIN, KIZ, KPNB1, LBX1, LDAF1, LDLR, LILRP2, LIPA,
LMBR1L, LOC100131298, LOC100287590, LOC57399, LRRC37BP1, LRRC61, LSR, MAB21L2, MACROH2A1, MBOAT7, MC2R, MCM3AP-AS1, MED25, MGAT1, MICOS10P1, MILR1, MMP15, MPL, MRM3, MRNIP, MRPS22, MTA1, MTIF2, MTTP, MYL12A,
NAALAD2, NBR2, NCBP1, NCK1, NDUFV1, NENF, NPR3, NR3C1, NSA2, NUP205, OLFM1, ONECUT1, OR7C1, OSBPL9, OTUD7B, P2RY6, PAX1, PAX3, PCIF1, PCYT2, PDCD1LG2, PEAK1, PELO, PGC, PITPNB,
PIWIL2, PJA2, PKMYT1, PKNOX2, PLA2G10, PLCL2, PLEKHF1, POLA1, POLR2A, POM121L2, PPARA, PPP4C, PRDM11, PREX2, PRMT2IP, PRPF40A, PRPH2, PRUNE1, PSMC3IP, PTP4A1, PTPRG, PYCR3, QPRT, RACK1, RALGPS2,
RAPSN, RARA, RBBP4, REG1CP, RELN, RNASEH2A, RNF7, RPL24, RPL6, RPS27A, SDC1, SF3A3, SFSWAP, SIGLEC8, SLC26A6, SLC2A8, SLC30A10, SLC66A3, SNX1, SPAG11A, SPI1, SRP19, SRR, SRSF1, ST7L,
ST8SIA1, STX16, STX2, STXBP1, SUMO2, SUPT16H, SYMPK, SYN2, TBC1D22B, TBCCD1, TEKT2, TEX12, TGIF1, THOC2, TIAM2, TLK1, TLX3, TMCO6, TMED7, TMEM94, TOP3B, TPK1, TRAF3IP3, TREX2, TRPV1,
TSEN34, TSGA10, TSNAXIP1, TTTY15, TYRO3, UBA6, ULBP1, UNC5C, UTY, VNN3P, WARS2, WDR25, WRAP53, XYLB, ZCCHC14, ZCCHC4, ZCCHC8, ZEB2, ZMYND10, ZNF197, ZNF33B, ZNF408, ZNF460, ZNF518A, ZNF771

Down-regulated or lower (300):
LRRC14 PCYT1B PCDH1 HACD3 GTPBP1 RTEL1 VPS53 EMX1 EIF6 EPX MEGF8 SQSTM1 PSMA7 DOCK6 NUBP2 MRPS11 SIRAL2 GRIK4 STAG2 ICAM5 UCKL1 GLRA1 DDOST AP2A2 HS3ST1
PIP4K2A RPS18 CUL4A ITPKB TAF2 MMP8 PAM SEMA3B TENM1 CHRNA10 ARFGAP1 TSR2 JMJD4 CCDC9 DMP1 SLC14A2 DENND4A LOC399491 BCL2 NTN3 HSPA8 GPR32 LOC729164 TBC1D15 CPSF4
SCNN1D HR KLHL24 LCK LAT2 PHF2 PIK3R1 ATP6AP2 CD47 TXNDC9 NAB2 ITPKC PLA2G3 NSFL1C AOC2 PTGIR VDAC2 IL23A CBLC CDH22 BORCS8 GPR137B GLRX2 GPD1L SERINC3
BMP8A CLASP2 KIF15 ST7 TJAP1 H2AC15 NUP153 DOP1B LINC01711 PUM3 KIAA1614 ZBP1 BCKDHA MAU2 RHBDF1 NAT9 ELMO3 SBSPON ATAD3A ASIC4 NFATC4 EXTL3 CDC50B ADARB1 EXOSC7
ZIC4 HRH3 DPY19L1P1 TUBA1B POLG ADAM20 HTR7P1 CCDC25 KIR2DS1 AAK1 MAP4K2 OPRD1 NEURL1 SLC6A16 IL27RA AP2M1 ERP44 ADGRL1 TMEM109 RPS10 KLHDC10 HAB1 TRIM66 NDUFB4 NHERF4
STX4 NAA80 AGL TRIB1 BID DHX58 PPIP5K1 RND3 TRAF2 NRXN1 TINF2 B4GALT7 ENTPD6 JMJD7 MGAT3 C19orf53 INS RPL41 IL37 NRP1 TRIM9 KCNA4 PRKCQ MACO1 ZNF3
RGS6 SHARPIN PLEKHM1 COX7A2 ADCY1 LOC441601 MAP6D1 TAF1 PKP1 TMEM127 RPS4X MAP4K5 DST SCML1 KLRD1 CACNA1I FAABTP KCNK10 R3HDM4 SCNN1A PLEKHM2 GJD2 FKBP6 KCTD2 NUDT7
BOK SLC35E1 PAAF1 MRTFB GUK1 CORO7 TUBGCP4 NECTIN1 KCNAB3 WASHC3 SEL1L OSBPL10 NEUROG3 FLJ13224 FAM120A MAPK13 PPP2R5B SCN2B PILRA GULP1 OGDH CTSK CCDC134 SPHK1 FAAP100
AP3S2 BORA ENSA SPEG APPL2 FOXE1 PARP6 GUSBP11 ZNF696 DLGAP1 TRMT1 GADD45A MTMR9 SMPDL3B BICD1 FAM3A FN3K TEX261 BRMS1 GRIP2 VPS28 HOXA4 USP19 FLCN MYL10
NXPH3 MTNR1B RPL7A SMG5 ZNF783 CPLX2 TRMT61A F2RL2 SLC7A6 ANXA2P3 NPLOC4 SPG21 H4C2 ITSN2 FLJ11710 AZGP1P1 NUDT2 MBNL1 ZMYND11 GRIA4 SGMS1 SFT2D2 SNU13 SNAPC3 RUFY3
VEZT SPTB KCNH1 PSMA1 GP6 UBXN4 EEF1A1 SLC25A13 HMX1 RPL39 HOXA3 LIMK1 ACO2 PLIN2 SLC44A1 TIMM8A DDR1 SCN3A EMC3 REEP2 TCP10L3 DYNC1LI1 AAGAB H2AZ2 PTAFR
RNH1 PLCXD1 TMEM50A ASMT FAM168A PRKCH HTR6 ACAD10 GPR25 SDHB TRD DNAJC8 PEX1 ZNF45 ZNF358 CHRNG ATP6V1G1 TNK1 MAP2K7 EIF3J LSM3 PDE4C CABP2 USP34 HCRTR1
